Compound: diphenhydramine
Species: Homo sapiens
Database: DSigDB
Evidence: expression signature from Connectivity Map microarrays

Down in MCF7 cells (1):
- ZNF652 (zinc finger protein 652)
